# BRD-A09539288_HOMATROPINE BROMIDE_VCAP_24.0_h_10.0_um

Organism: Homo sapiens
Source: Harmonizome dataset LINCS L1000 CMAP Signatures of Differentially Expressed Genes for Small Molecules
Set type: small molecule perturbation
Association: gene-small molecule associations by differential expression of gene following small molecule perturbation
Measurement: gene expression by L1000 assay

Increased expression (18):
- MATN2 (matrilin 2)
- SATB2 (SATB homeobox 2)
- 1060P11.3
- TPM4 (tropomyosin 4)
- MCL1 (MCL1 apoptosis regulator, BCL2 family member)
- TXNDC9 (thioredoxin domain containing 9)
- SRGN (serglycin)
- BLNK (B cell linker)
- KLHDC10 (kelch domain containing 10)
- HLA-DQA1 (major histocompatibility complex, class II, DQ alpha 1)
- FBP1 (fructose-bisphosphatase 1)
- S100A8 (S100 calcium binding protein A8)
- FHL1 (four and a half LIM domains 1)
- IGHM (immunoglobulin heavy constant mu)
- CLIC3 (CLIC family member 3)
- RHOBTB3 (Rho related BTB domain containing 3)
- PTPRK (protein tyrosine phosphatase receptor type K)
- ADM (adrenomedullin)

Decreased expression (20):
ALCAM ALDH1A1 ALDH1A2 BCL6 CD81 CNN3 COCH CTSH CYFIP2 FIS1 GDF15 HPGD LSM5 OAT PDLIM4 PLEKHB1 PRR7 SLC12A2 TCN1 TESC
